Gene set: CPC001 HCC515 24H-pd 166793-10.0
Species: Homo sapiens
Database: Enrichr library LINCS L1000 Chem Pert
Set type: genes differentially expressed after treatment with a drug or compound
Resource: https://clue.io/

Up-regulated or higher (92):
- ABHD6 (abhydrolase domain containing 6, acylglycerol lipase)
- ACAA2 (acetyl-CoA acyltransferase 2)
- ALDH9A1 (aldehyde dehydrogenase 9 family member A1)
- ALDOA (aldolase, fructose-bisphosphate A)
- AMPH (amphiphysin)
- ANAPC5 (anaphase promoting complex subunit 5)
- BICD2 (BICD cargo adaptor 2)
- CAD (carbamoyl-phosphate synthetase 2, aspartate transcarbamylase, and dihydroorotase)
- CAST (calpastatin)
- CCDC30 (coiled-coil domain containing 30)
- CCKBR (cholecystokinin B receptor)
- CCND2 (cyclin D2)
- CD44 (CD44 molecule (IN blood group))
- CLEC1B (C-type lectin domain family 1 member B)
- CMPK1 (cytidine/uridine monophosphate kinase 1)
- CPNE3 (copine 3)
- CTSE (cathepsin E)
- DBI (diazepam binding inhibitor, acyl-CoA binding protein)
- DBP (D-box binding PAR bZIP transcription factor)
- DDX4 (DEAD-box helicase 4)
- DEFB1 (defensin beta 1)
- DNMT1 (DNA methyltransferase 1)
- DTNA (dystrobrevin alpha)
- ECPAS (Ecm29 proteasome adaptor and scaffold)
- EI24 (EI24 autophagy associated transmembrane protein)
- ERVMER34-1 (endogenous retrovirus group MER34 member 1, envelope)
- FBXO24 (F-box protein 24)
- FERMT2 (FERM domain containing kindlin 2)
- FGA (fibrinogen alpha chain)
- FGFR4 (fibroblast growth factor receptor 4)
- GABBR2 (gamma-aminobutyric acid type B receptor subunit 2)
- H2BC8 (H2B clustered histone 8)
- HAVCR1 (hepatitis A virus cellular receptor 1)
- HDGFL3 (HDGF like 3)
- HGD (homogentisate 1,2-dioxygenase)
- HTR5A (5-hydroxytryptamine receptor 5A)
- ID4 (inhibitor of DNA binding 4)
- IGF1R (insulin like growth factor 1 receptor)
- IGFALS (insulin like growth factor binding protein acid labile subunit)
- IGHA1 (immunoglobulin heavy constant alpha 1)
- IGHM (immunoglobulin heavy constant mu)
- IL1R2 (interleukin 1 receptor type 2)
- IL6ST (interleukin 6 cytokine family signal transducer)
- INO80B (INO80 complex subunit B)
- IPPK (inositol-pentakisphosphate 2-kinase)
- IREB2 (iron responsive element binding protein 2)
- ISL1 (ISL LIM homeobox 1)
- ITGB4 (integrin subunit beta 4)
- ITIH3 (inter-alpha-trypsin inhibitor heavy chain 3)
- KAZN (kazrin, periplakin interacting protein)
- KBTBD11 (kelch repeat and BTB domain containing 11)
- KIAA0319L (KIAA0319 like)
- KPNB1 (karyopherin subunit beta 1)
- KRT12 (keratin 12)
- LGALS8 (galectin 8)
- LY75 (lymphocyte antigen 75)
- MAB21L1 (mab-21 like 1)
- MARS1 (methionyl-tRNA synthetase 1)
- MCTP1 (multiple C2 and transmembrane domain containing 1)
- MPP3 (MAGUK p55 scaffold protein 3)
- NPDC1 (neural proliferation, differentiation and control 1)
- NPM1 (nucleophosmin 1)
- NPR1 (natriuretic peptide receptor 1)
- NPR2 (natriuretic peptide receptor 2)
- NRIP3 (nuclear receptor interacting protein 3)
- OSBPL7 (oxysterol binding protein like 7)
- PATJ (PATJ crumbs cell polarity complex component)
- PDS5A (PDS5 cohesin associated factor A)
- PLPBP (pyridoxal phosphate binding protein)
- PRNP (prion protein (Kanno blood group))
- PRPF18 (pre-mRNA processing factor 18)
- RB1 (RB transcriptional corepressor 1)
- SCYL3 (SCY1 like pseudokinase 3)
- SFRP1 (secreted frizzled related protein 1)
- SNHG20 (small nucleolar RNA host gene 20)
- SPAG1 (sperm associated antigen 1)
- STAMBP (STAM binding protein)
- TAPBPL (TAP binding protein like)
- TBC1D1 (TBC1 domain family member 1)
- TCP10L (t-complex 10 like)
- TCP11L1 (t-complex 11 like 1)
- TJAP1 (tight junction associated protein 1)
- TM4SF1 (transmembrane 4 L six family member 1)
- TMPRSS3 (transmembrane serine protease 3)
- TOX4 (TOX high mobility group box family member 4)
- UCP3 (uncoupling protein 3)
- ULK2 (unc-51 like autophagy activating kinase 2)
- XPNPEP1 (X-prolyl aminopeptidase 1)
- ZKSCAN5 (zinc finger with KRAB and SCAN domains 5)
- ZNF10 (zinc finger protein 10)
- ZNF783 (zinc finger protein 783)
- ZNHIT2 (zinc finger HIT-type containing 2)

Down-regulated or lower (62):
ADAM23, AGK, AKR1C1, AMBN, AP1M2, ARHGAP15, ARHGAP35, ARL4C, ASGR2, ATP2B1, ATP2C1, ATXN7L1, B4GALT7, BABAM2, CALCB, CBLB, CCDC33, CCDC40, CENPM, CEP83, CIB2, CLEC11A, CREBBP, CREBZF, CXCL13,
DCP1A, DCPS, DPYD, DRD1, DVL2, EHD1, GAPDH, GNL3L, GPAA1, GUCY1B1, HDGFL3, HLA-DMA, HLF, HLTF, HMG20B, HPCAL4, HSD17B12, IGFBP2, LDB3, MAST2, MYDGF, NOP14-AS1, NPEPL1, PDIA6, RAP1GAP,
RARB, REEP4, SLC25A16, SQOR, ST3GAL5, TMED10, TOR1A, UBE2J1, WDR26, ZNF821, ZNF862, ZNF91
